Organism: Homo sapiens
Source: Enrichr library LINCS L1000 Chem Pert
Set type: genes differentially expressed after treatment with a drug or compound
Resource: https://clue.io/

Up-regulated or higher (44):
AKT2, ALOX5AP, APOOL, ARHGAP28, ARID4B, BLOC1S1, CCND1, CD44, CEP57, COCH, CRTAP, DDX28, DGCR6L, DNAAF2, DRAM1, ETF1, FAM234B, FUBP1, GPAA1, HESX1, HNRNPA3, HOMER2, ICAM2, IFNA2, IGF1R,
JPT2, LDB3, MTCL1, NRSN2, NUBP2, OGT, PODNL1, PPIL2, PPP1R14B, PTPN21, PWP1, RASL10A, RHOV, RTN3, TALDO1, TANC2, TBC1D1, TICAM1, ZNF329

Down-regulated or lower (21):
- AAK1 (AP2 associated kinase 1)
- AMZ2 (archaelysin family metallopeptidase 2)
- APEH (acylaminoacyl-peptide hydrolase)
- ARG2 (arginase 2)
- ATP6V1E1 (ATPase H+ transporting V1 subunit E1)
- BPESC1 (blepharophimosis, epicanthus inversus and ptosis candidate 1)
- COL8A1 (collagen type VIII alpha 1 chain)
- CUL9 (cullin 9)
- DHRS2 (dehydrogenase/reductase 2)
- DIAPH1 (diaphanous related formin 1)
- DNAH17 (dynein axonemal heavy chain 17)
- DNAL4 (dynein axonemal light chain 4)
- DPYD (dihydropyrimidine dehydrogenase)
- HHEX (hematopoietically expressed homeobox)
- IRS4 (insulin receptor substrate 4)
- PSMC6 (proteasome 26S subunit, ATPase 6)
- RAB11B (RAB11B, member RAS oncogene family)
- RERGL (RERG like)
- SIRT5 (sirtuin 5)
- ZSCAN18 (zinc finger and SCAN domain containing 18)
- ZSCAN2 (zinc finger and SCAN domain containing 2)

Gene list: CPC002 VCAP 6H-minoxidil-10.0
